Organism: Mus musculus
Source: Enrichr library RNAseq Automatic GEO Signatures Mouse
Set type: genes differentially expressed between conditions of a GEO RNA-seq study

Up-regulated or higher (250):
6430548M08Rik, A930018M24Rik, Abhd2, Ablim1, Ache, Actc1, Adamts20, Ahnak2, Akr1b8, Aldh18a1, Ankrd1, Ankrd10, Apoe, Arhgap30, Arhgef2, Arid5a, Arl4c, Armcx5, Armh4, Asns, Aspm, Atf3, Atf5, Atf6, Atp1b4,
Atp8b4, Atxn2l, Bag3, Bcdin3d, Bgn, C1qa, C1qb, C1qc, C1qtnf3, C3ar1, Casq2, Ccdc136, Ccdc141, Ccdc80, Ccl8, Ccna2, Ccni, Ccr2, Cd44, Cd52, Cd68, Cd74, Cdkn1a, Cenpe, Cenpf,
Cfap36, Cfb, Cilp, Ckap2, Clca4a, Clec12a, Clic4, Cntnap4, Col3a1, Col5a2, Col8a1, Cpne2, Csrp3, Ctss, Cybb, Cyth4, Dclk1, Dnaja4, Dock2, Drgx, Dzip3, E2f2, Egln3, Ehd4, Eid1,
Eif4ebp1, Eln, Eme2, Extl1, Fam120c, Fam171b, Fcgr3, Fgf21, Flnc, Fn1, Gadd45a, Galns, Gars1, Gdf15, Gm3629, Gpx8, Grb10, Grn, Gsdma, H2-Aa, H2-Ab1, H2-Eb1, H2bc21, H3c7, Hck,
Hephl1, Hexa, Hspb3, Hspb7, Htatip2, Iffo1, Ifit3, Igf2, Inpp5d, Iqgap1, Irak2, Itgam, Junb, Kcnn3, Mpp1, Klhl40, Klk1b22, Klk1b26, Laptm5, Lgals3, Lgmn, Lilrb4a, Lilrb4b, Lmna, Lmo7,
Lmod2, Lox, Macf1, Maged2, Map1a, Map1b, Marchf1, Mars1, Mfhas1, Mipol1, Mki67, Mlip, Mpeg1, Ms4a4c, Ms4a6b, Ms4a7, Mt2, Mthfd2, Mustn1, Myh3, Myh8, Myl12a, Myl4, Myl6b, Mymk,
Myo1f, Myog, Napb, Ncam1, Nckap1l, Nes, Nfe2l2, Ngdn, Myc, Nppb, Nrcam, Nt5c2, Nupr1, Oas2, Oasl2, Olfm1, Or7e166, Or7e169, Otulin, Pbld2, Pbxip1, Pck2, Pclo, Peg10, Peg3,
Pirb, Plekhh2, Polr2a, Postn, Ppp1r15a, Prc1, Prg4, Prune2, Psat1, Psmd11, Ptprc, Pvr, Rassf4, Rrad, Rrm2, Runx1, S100a4, Samd4, Sars1, Sbno2, Sdc3, Serpina12, Serpina3n, Serpinb1a, Serpine1,
Sh3pxd2b, Shisal1, Siglec1, Sirpa, Slc25a37, Slc3a2, Slc7a1, Slc7a5, Slc8a3, Slfn2, Sln, Snap47, Sned1, Socs3, Sox11, Sox9, Srrm4, Srxn1, Stat3, Stc2, Stom, Syk, Taf1d, Tars1, Tcirg1,
Tcp11l2, Tdrd9, Thbs4, Tlr4, Tmem79, Tmsb10, Tnfrsf12a, Tnnt2, Lcp1, Tpd52l1, Trib1, Trit1, Ttc9, Tuba1c, Tubb6, Ucp2, Unc93b1, Utp11, Vim, Wdfy4, Xirp1, Zfp275, Zfp365, Zfp568, Zfp930

Down-regulated or lower (250):
Neto2, Nutf2, Cbfb, Cenpv, Ubc, Cacng6, Arhgef9, Cdk19, Kcnab1, Ybx1, Ankrd9, Tdrp, Fez2, Mchr1, Ramp1, Smarca1, Ptpn3, Psd3, Plekhb1, Park7, Casq1, Phyhd1, Lpl, Ppp1r3c, Ckm,
mt-Co1, Adk, Gpt2, Srl, Sorl1, Zbtb47, Mybpc2, Rps6ka5, Ap4s1, Syngr1, Map2k6, Rgs5, Themis3, Faf1, Arhgap20, Ndufs1, Coq7, Serhl, Sqor, Agl, Pld5, Padi2, Ephx2, Hook1, Scn4b,
Smox, Ostn, Ociad2, Pla2g7, Zbtb38, Aqp4, Vegfa, Pgm2, Pon3, Cd27, Rnaset2b, Lhpp, RP23-389K5.5, Ano5, Mapkapk5, Sorbs2, Pakap, Tcap, Magix, Msrb3, Bphl, mt-Atp6, Mylk2, Myh4, Kif21a,
Eepd1, Abhd16a, Eml1, Chchd3, Ankrd23, Ankrd28, Pccb, Acat1, Optn, Atad1, Xpr1, Dcun1d2, Ntmt2, Oxct1, Ddo, Sh3bp5, Cpeb1, Tspan8, Afg3l1, mt-Co3, Pfn2, Vamp5, Heatr3, Farsb, mt-Nd2,
Phpt1, Eef2k, Hr, Jph2, Bpgm, Rmnd1, Mrpl54, Ces1d, Enpp4, Maob, Grb14, Mtr, Gm29216, Lgr4, Prkg1, Klhl23, Cacna2d4, Ech1, Asb10, Cystm1, Actn3, Hdac3, Slc16a10, Fam162a, Eno3,
Slc16a3, E2f6, Mfn1, Stab2, Prkab2, Golm1, Jak2, Dcaf4, Gm28661, Amd1, Atp5pd, Slc9a2, Mstn, Gm8113, Sypl2, Podxl2, Cnst, Slc40a1, Lrpprc, L2hgdh, Ubxn2a, Efcab6, Plaat3, Klhl38, Ampd1,
As3mt, Mgst1, Cd55, Fkrp, Alas2, Atm, D430041D05Rik, Pdp1, Tnni2, Rhou, Kcnj12, Rps6ka2, Mrpl39, Slc37a4, Cmya5, Kcnf1, Tmem65, Slc15a5, Tmem233, Amd2, Cmss1, Myo5c, Hsdl2, Snrpb, Sgk1,
Phka1, Rnf114, Txnip, Zfand3, Slc25a30, Plaat1, Stac3, Epb41l4b, Agbl1, Smtnl2, Kcnq5, Appl1, Dusp29, Tmem38a, Nkain1, Ttll7, Pdpr, Cimap1d, Mettl22, Nme2, Gm10762, Mss51, Swi5, Gm28437, Synm,
Pkdcc, Tpm1, Phf20l1, Fabp3, Rmdn1, Fam131a, Me1, Pigp, Crim1, Rxrg, Tigd4, Capn3, Aurka, Slc38a4, Aldh1a1, St3gal5, mt-Nd1, Tmod4, Paip2b, Pds5b, Fxyd6, Gpcpd1, Gadl1, Mylk4, Aldoa,
Exoc6, Eci2, Glrx3, Ppp1r27, Slc41a3, Asb4, Casp12, Rhobtb3, Gdf11, Epm2a, Mettl21c, Smpdl3a, Ar, Tnks2, Atp13a5, Rab12, Ccdc146, Pgcka1, Lifr, Pvalb, B3galnt2, Phkb, Cdkal1, Smyd2, Dhrs4

Set: Splicing Hnrnpu Skeletal Muscle GSE145712 1
Study: GSE145712
